# dilazep-hcl

Organism: Homo sapiens
Source: Harmonizome dataset LINCS L1000 CMAP Chemical Perturbation Consensus Signatures
Set type: small molecule perturbation
Association: gene-small molecule associations by differential expression of gene following small molecule perturbation
Measurement: gene expression by L1000 assay

Increased expression (279):
KLHL21, TCTN1, ADRB2, NUDCD3, TLR4, PRRG1, CEBPB, DNAJC11, IRF1, ASPA, SULT4A1, CREB1, RPS4Y1, PNMT, NR1D2, PAPPA, CST7, SLC12A1, CASP7, PRKCQ, PCDH8, GASK1B, CSF3R, COL4A4, CADPS2,
SUPV3L1, IFIT2, TNFRSF10D, P2RY13, NOL9, HPRT1, RNASE3, S100P, PER3, RIPK2, ELANE, CCL14, KCNJ1, CCDC198, HIPK3, UMOD, IL15RA, ACACB, TMEM47, PPIF, CDC20, TGFBR2, TMC6, KMO, ISCU,
ARHGAP24, PTGER3, PLAAT4, FASN, ANO10, DIXDC1, LIPG, PUS1, CX3CR1, AZU1, DKK2, PKP1, TLR2, SYCP1, MAU2, ASPSCR1, IFNW1, PPP2R3A, TRAPPC10, KCNB1, LRP3, GZMA, STX2, DUSP9, HAT1,
PLA2R1, PDZD8, RRAS2, LMAN1, SLC16A7, DYSF, ADAMTS3, FA2H, MPHOSPH8, RTEL1, GNA11, ZXDB, TLR8, CTDSPL, FGFR4, RAB21, CEP83, TAC1, GNLY, APOL6, WDFY3, HIP1R, ADRM1, CACNA2D2, NEURL1,
HRK, KLRG1, FAM3C, KCND1, MTHFSD, OR7E14P, CAV2, SLC25A3, RASA1, PRTN3, GCH1, POU4F2, FMO1, S100A9, MRPS2, CDH8, HSPA12A, ABCA12, HGS, SREBF1, TRPM4, MYO16, TNFSF18, ENO1, SERPINB10,
ARL8B, CD96, FLI1, TRPV6, NPY5R, TNIK, NPY1R, RNH1, CXCL12, OSBPL10, CEBPA, MMP7, CD79A, GZMH, RAB11FIP5, SLC3A1, ZNF576, NUP62CL, ATXN2, UTY, COL9A2, AOAH, TCF25, R3HCC1L, CTSG,
ATG7, AGO2, CAMK2N1, PRODH, DNAJC16, LEFTY1, LPAR2, RNASE2, NBN, FCN1, UNC13A, CLDN8, NKG7, RARRES2, LRRC47, APOL1, STAT2, SLC10A2, CD8B, HOMER3, CACNA1C, MIA, FXYD2, PCLO, NEBL,
MNDA, SERPINA1, WARS1, TUBD1, NAP1L2, EPHB4, TBC1D16, GZMK, NACA4P, IDO1, ABCA2, NPHS2, CAMK2G, RAP2C, FCGR3B, EDIL3, FICD, PPP1R1A, LONP1, SH2B2, TMED2, PPARGC1A, AIPL1, TINAGL1, CNMD,
ALDH4A1, AP5Z1, DKK1, CSNK1G2, SS18L1, METTL8, PLPPR3, RGS13, TCF3, POU4F1, TPP1, THY1, GNA13, G3BP2, YTHDF1, SKAP2, SLC10A3, FADS3, CCPG1, IMPA2, TRPC1, COL4A3, KIAA1549L, TAGLN3, KRR1,
CBR3, BICDL1, MATK, KLHDC4, DKFZP586I1420, RET, SYNJ1, MOSPD2, PARP11, BCL11B, SLC25A6, POU3F1, S100A8, MTR, ABI3BP, ABHD17A, ALPG, CDC42EP3, ALG12, ADRA1D, ZDHHC3, SP140L, GMEB2, PPP4R4, RPS6KA5,
MNT, CBX7, AHCYL1, ESR2, DLGAP2, PWWP3A, CCDC91, CHM, AZI2, IGLL1, KCNJ16, ITGB6, AMPD3, DNASE2, FBXO38, NADK, IVD, SERPINI1, PTPRCAP, OGFOD3, AP3D1, H3-3B, GARRE1, ETV7, MBD5,
GPR153, PCDH9, MED13, UNG

Decreased expression (264):
IARS2, CDC42, CD320, TCTA, RAB4A, SLC27A3, STXBP6, DUSP22, SAYSD1, ATAT1, CENPF, ERCC1, AFDN-DT, GAB2, LGALS3, DIO2, HILPDA, NBR1, ARHGAP21, PNLIPRP1, GCK, TMSB10, RNF7, TRPV2, FAF1,
ESR1, TBCE, EFNA1, FILIP1L, RNF121, DTX3, ZNF710, CD2AP, GTF2H5, CLIC1, REXO5, TAF5L, NRG2, PPP1CB, HLA-F-AS1, PTP4A3, RPL12, ADAM20, KCNMB3, UBE2E1, NCALD, ARHGEF3, TGFBI, TUBB6, IL22RA1,
GSTT2, ACP5, ITCH, LSP1, TAF15, CYP1A1, DNALI1, ZFP30, CARHSP1, HK1, TSKS, DRC11, ESPL1, B3GAT3, KLHDC8A, BAALC, RWDD2A, CTRC, ADI1, PCSK5, CTSB, CTSZ, PTPN21, RPS11, ZNF24,
NUP205, NCOR1, HNRNPUL2, EXOC2, TENM1, LOC730101, QPRT, AGL, UBE3C, TRAF3IP2, MOK, PRAMEF11, DHX32, PZP, ZNF813, UBXN1, SPACA9, DNAH3, RRS1, GALNT2, MTHFD2L, AARSD1, PALLD, IAPP, CIB2,
DNAAF8, LRRFIP2, ZFHX3, SLC17A4, DPF3, SHROOM2, ZSCAN9, RPS19, ABI2, MEA1, PSMB8, H2AC8, CTNNA1, TUBA1A, GLO1, DCTN3, NAB1, MYO1D, RPGRIP1, RANBP9, SSX1, UBB, PSMB6, OR1D2, IQGAP2,
LY6G5C, EML2, BCL9, MTERF4, DNAH9, PFDN6, DGKI, RPS14, PPY, SERGEF, VSTM4, GABRG3, SLC6A4, EN2, TMEM100, CPA2, GDF11, SIRT3, MYOC, CPN1, SPACA1, EEF1AKMT3, BRAF, MAPKAP1, KIF11,
DUSP5, CCT3, DDAH2, MAP7, WNT7A, DNAI2, CHI3L2, LRRC17, ALOX12B, CHRNA2, TBC1D10B, NPAS3, NAGA, LMBRD1, BACE1, FLOT1, GABRR2, SMYD3, AGBL5, CDH1, PSEN2, ATRN, PART1, CLPS, GSTA1,
CNOT6, TRIM32, POLR2H, BTBD3, AMHR2, HEBP2, INTS7, CNTRL, ARFGEF1, EEF2KMT, PTPN2, CNOT4, GRK6, GBA1LP, HEY2, AKAP12, PIP5K1A, LPAR6, PPIA, PINLYP, SH3YL1, NRIP1, PLA2G1B, SIRT5, DCTN2,
AURKA, ITPA, C11orf71, GPR183, CENPE, PRPF19, TOR1B, FBRS, TUBA3D, TRPC2, TMEM80, ZPR1, H1-3, HMMR, ANGPT2, PRSS1, NPR2, CLPB, DUSP14, RNF8, APOE, E2F2, DSE, ENSA, TAB2,
MEAF6, AIRE, CD34, RRN3, BTG2-DT, CA8, EPHA1, DCAF6, MKLN1, ADAM12, CCHCR1, MED4, VAV1, BPHL, ITGAV, SESN1, SOX5, GPR19, FANCC, MAP2K4, CRCT1, SCGB1A1, MSMB, ETV4, SERINC3,
MAPK13, ZFP2, ATP12A, DOK2, CYTH2, PLXNA2, CCT5, TMEM106C, KLK2, ADA, CCL25, WDR26, VPS54, POM121L2
